# LJP005 MDAMB231 3H-PD-0325901-0.37

Organism: Homo sapiens
Source: Enrichr library LINCS L1000 Chem Pert
Set type: genes differentially expressed after treatment with a drug or compound
Resource: https://clue.io/

Up-regulated or higher (34):
- EIF1AY (eukaryotic translation initiation factor 1A Y-linked)
- SPARCL1 (SPARC like 1)
- DKFZP586I1420 (uncharacterized protein DKFZp586I1420)
- TSPAN7 (tetraspanin 7)
- INHBA (inhibin subunit beta A)
- ABCA1 (ATP binding cassette subfamily A member 1)
- CXCL14 (C-X-C motif chemokine ligand 14)
- COL1A2 (collagen type I alpha 2 chain)
- MTSS1 (MTSS I-BAR domain containing 1)
- COL3A1 (collagen type III alpha 1 chain)
- GLUL (glutamate-ammonia ligase)
- EFEMP1 (EGF-like fibulin extracellular matrix protein 1)
- PAPSS1 (3'-phosphoadenosine 5'-phosphosulfate synthase 1)
- COL1A1 (collagen type I alpha 1 chain)
- POSTN (periostin)
- SERPINF1 (serpin family F member 1)
- VEGFA (vascular endothelial growth factor A)
- FCGBP (Fc gamma binding protein)
- TIMP3 (TIMP metallopeptidase inhibitor 3)
- HES1 (hes family bHLH transcription factor 1)
- H1-2 (H1.2 linker histone, cluster member)
- SFRP4 (secreted frizzled related protein 4)
- CDH11 (cadherin 11)
- LGALS8 (galectin 8)
- AKR1C3 (aldo-keto reductase family 1 member C3)
- SDC1 (syndecan 1)
- ZFP36L2 (ZFP36 like 2 zinc finger CCCH-type)
- SFN (stratifin)
- CHI3L1 (chitinase 3 like 1)
- CDH1 (cadherin 1)
- SDC2 (syndecan 2)
- EFNA1 (ephrin A1)
- PALLD (palladin, cytoskeletal associated protein)
- ALDH1A1 (aldehyde dehydrogenase 1 family member A1)

Down-regulated or lower (36):
RPS11 PHLDA1 GNG11 LDHB SFRP1 SFTPA2 MYC HMGA2 ASCL1 PRKAR2B INSM1 NETO2 FOSL1 CCL5 CFB FJX1 PDHX COTL1 TARP HLA-DPA1 SYT1 ADRB2 TFPI2 PHLDA2 NCALD
NRGN IER3 CD36 EGR3 PMAIP1 GOLT1B SNAP25 PTPRN2 STX1A DUSP6 MICAL2
